Gene set: Sulfisoxazole-250 mg/kg in Corn Oil-Rat-Liver-0.25d
Species: Rattus norvegicus
Database: Enrichr library DrugMatrix
Set type: genes differentially expressed in rat or human cells and tissues after a compound
Resource: https://ntp.niehs.nih.gov/drugmatrix/

Up-regulated or higher (284):
Abcb11, Abcc6, Acaa1b, Acaa2, Acad8, Acadl, Acadm, Acsl4, Actl6a, Adra2b, Ahcy, Akr1c14, Alb, Alcam, Aldh3a2, Amacr, Ammecr1l, Apoc1, Arhgap21, Asgr2, Aspg, Tat, Atp5mc3, Atp5mf, Atp6v1h,
Azgp1, Baat, Babam2, Baz1b, Bet1, Bnip3l, Bola1, Bri3, Bsg, C17h6orf62-ps1, C18h18orf32, C1qa, C1qc, C9, Ccdc12, Ccdc126, Ccl6, Cd302, Cdc50a, Cdh17, Chrac1, Cisd1, Clk4, Cmbl, Cmpk1,
Col18a1, Commd6, Copb2, Cox7a2l, Cox7b, Cpb2, Cpt1a, Creg1, Crym, Csde1, Cstb, Cul3, Cyp2c22, Cyp3a18, Dapk1, Dcxr, Ddx1, Degs1, Dhrs1, Dmac1, Dnaja2, Dnajc15, Dnase1l3, Uox, Dpyd,
Echdc2, Eci3, Ehhadh, Eif2s1, Eif2s2, Eif4a1, Eif5, Emc2, Enpp2, Erlin1, F5, Faap24, Fam111a, Fam98a, Fbxw5, Fcna, Fgf9, Fmo5, Ftcd, G0s2, Gcgr, Gda, Gdi2, Glod5, Gnmt,
Gnpnat1, Gpat4, Grpel1, Hacl1, Hadhb, Hao2, Hexa, Hmgcr, Hp, Hprt1, Hsd17b10, Hsd17b2, Hsd17b6, Hspa8, Hspe1, Ibsp, Isca1, Isca2, Itpa, Jade1, Jtb, Jun, Kansl1l, Kat2b, Kdelr1,
Kdelr2, Kgd4, Pnp, Lamp1, Ldha, Lmbrd1, LOC120101643, LOC679725, Lrp1, Ltap1, Lypla1, Map2k5, Marchf6, Mat1a, Mat2b, Mcee, Mcrip2, Mgat3, Mgmt, Mgst1, Mpc1, Mrpl15, Mrpl16, Mrpl18, Mrpl28,
Mrpl9, Mrps23, Msrb1, Mtarc2, Mvd, Nae1, Nap1l4, Naxd, Naxe, Ndfip1, Ndufa5, Ndufb8, Nek7, Nit2, Nlgn2, Npc2, Nr1i2, Ntmt1, Numb, Orm1, Ostf1, Pah, Papss2, Pdcd6ip, Pfdn1,
Pfdn5, Pfkfb1, Phb2, Pkp2, Plac8, Plcg1, Plrg1, Pole4, Polr2c, Polr2g, Popdc2, Ppa1, Ppif, Ppp1cb, Ppp1r3c, Prodh1, Psma5, Psmb3, Psmb7, Psmc2, Psmd12, Psmd5, Psme1, Psme4, Pxmp4,
Rab17, Rbm39, Rbm8a, Rbp1, Rcl1, Rdh10, RGD1309362, RGD1561181, RGD1564906, RGD1565889, Rida, Rmnd5a, Rpl10a, Rpl35a, Rpl6, Rps15, Rps19, Rps3a, Rps6, RT1-Da, Rtcb, Sar1b, Sdf2l1, Sdhb, Sdhd,
Sds, Sec23b, Selenop, Septin2, Serp1, Serpina10, Serpina3c, Serpina3m, Serpind1, Serping1, Sfr1, Slc19a2, Slc22a7, Slc31a2, Slco2b1, Smpdl3a, Spcs3, Sptbn2, Srsf11, Stac3, Stat2, Stip1, Sult1a1, Sult1e1, Sult2a1,
Tacr1, Tbca, Tbce, Tgoln2, Timm10, Tmed2, Tmed7, Tmem126a, Tmem14c, Tmem223, Tmem256, Tmpo, Tmt1a, Tnfsf12, Tor1a, Tprg1l, Ttn, Tyrobp, Ube2b, Ube2l6, Unc5a, Ung, Urah, Use1, Uso1,
Usp18, Usp2, Usp3, Vps25, Vps29, Wdr12, Yipf1, Yrdc, Ythdf3

Down-regulated or lower (316):
Fbxo9, Nipsnap1, Enpp3, Upb1, Wbp2, Ebp, Timm23, Pklr, Atp5po, Avpr1a, St3gal6, Acss2, Fmo1, Tm4sf4, Ca3, Slc8a2, LOC685548, Skap2, Fads1, Clpx, Nupr1, Rarres2, Adh1c, Kynu, Clu,
Adi1, Rab38, Hnrnpk, RGD1565157, Pacc1, Gjb1, Sparc, Pxmp2, Ncln, G6pc1, Pabir1, Uqcrc2, Dpys, Hnrnpf, Tsc22d1, Psmc1, Nrep, Tsku, Itih3, Calm2, Rpsa, Mrps5, Atp5f1c, Rpl32, Apoa2,
Pdia3, Txndc12, Agt, Rnasek, Apoa5, Mrfap1, Ndufb10, Cebpa, Gars1, Gck, Vps51, Fahd2a, Cops6, F10, Slc10a1, Ang, Gch1, Tubb4b, Tpt1, Cth, Slc2a2, Ugt2b15, Farsb, Cfi, Wbp1l,
Cyp51, Snw1, Proc, HSD3B, Eln, Park7, Mif, Katnbl1, Sod1, Eif4ebp1, Echdc1, Cdc42, Amfr, Ndufs2, Rpl10, Csad, Lypla2, Zfp36l1, Gstt3, Alas2, Pttg1ip, Pemt, Acat1, Myadm, Ctsc,
Ndufb7, Mgat4b, Apoa1, Asic3, Acsm2, Mpst, Ndufaf8, Acta2, Ddc, Plbd1, Prph, Oxa1l, Cept1, Etfb, Pon1, Lrpprc, A2m, Cyp7a1, Lcat, Smpd1, Prdx1, Kmo, Furin, Adtrp, Mrps16,
Pgk1, Pck1, Slc27a2, Pecr, C13h1orf115, Oaf, Cd14, Gamt, Cpq, Fzd5, Apcs, Mxd4, Rcbtb2, Itih4, Ccdc47, Psmb2, Ccs, Anapc5, Cyp1a2, Pgap6, Dio1, Nr1h4, Fads2, Mst1, Cdh1,
Klf15, Trim28, CES5, Tmem183a, Fgb, Taldo1, Carhsp1, Shmt2, Arhgef19, Haao, Plbd2, S100b, Cyp17a1, Fah, Nme2, Kcna2, Perp, LOC302085, Slc37a4, Comt, Gbe1, Scp2, Stard10, Spp2, Rnf10,
Ubqln1, Hmga2, Gstm1, Gsta3, Srd5a1, Vtn, Fcgrt, Havcr1, Pnrc1, Crot, Atp5f1d, Plg, C4bpb, Fetub, P4hb, Akap4, Hmgcs1, Hhex, Ebpl, Gc, Ethe1, Gsta2, Swi5, Ap2m1, Nr0b2, Gclm,
Clec4f, Cox5a, Nudt4, Slpi, Lipc, Rnf130, Reln, Hspa5, Ugp2, Cyp2e1, Tmbim6, Ppdpf, Wfdc2, Olig1, Cyp2c6, Raly, Anapc11, Snx3, Eef1g, Abcc2, Gckr, Agxt2, Decr1, Myd88, Pigr,
Tmem176a, Macrod1, Arcn1, Pgcka1, Ces1c, Reep6, Tob2, Ephx1, Hadh, Masp2, Dmgdh, Ctsd, Serpina3n, Osgin1, Araf, Ndufa3, Cp, Pmvk, Atp5f1a, C4bpa, Pgrmc2, Sigmar1, Lhpp, Rpl18, Zfp410,
Ndufb11, Cyp2c11, Apoe, Arg1, Pcbp1, Ephx2, Acly, C8b, Secisbp2l, Akr1d1, Tcea3, Tmed9, Me1, Cela1, Icam1, Ugdh, Rps20, Acox2, Emc3, Fbp1, Slc6a13, Eef2, Cavin3, Hmgn1, Ei24,
Wdr83os, Stmn1, Asgr1, Cyp3a23-3a1, Rps8, Khk, Suclg1, Plau, Srsf5, Cideb, Vdac2, Rnase4, Ndufv2, Grhpr, Cdo1, Sert1, Otc, Lhfpl3, Rpl39, Rpl29, Akr1a1, Tmem205, Lamp2, Akr7a3, Hal,
Hpn, Prelid1, Abat, Fabp1, Cyp4f6, Rpl23, Dgat2, Smad5, Cyp2a2, Vkorc1, Depp1, Echs1, Rbbp7, Fabp7, Arl8b
